Organism: Homo sapiens
Source: Harmonizome dataset Tahoe Therapeutics Tahoe 100M Perturbation Atlas
Set type: drug perturbation
Association: gene-drug perturbation associations by differential expression of gene following drug perturbation
Measurement: gene expression by RNA-seq

Increased expression (100):
FN1, AKAP12, CD44, MYO10, STC1, ITGA2, LIMS1, MMAB, SPARC, B2M, ATP13A3, MAP4K4, TIMP1, SERPINE1, ELL2, SGIP1, DCBLD2, ARHGAP21, JARID2, FAM13A, HLA-B, PDE8A, ITGB1, TFPI, PALM2AKAP2,
P4HA1, FMNL2, MSN, NR3C1, PDE3A, FNDC3A, RNF145, SPRED2, HIVEP2, RAI14, TPM3, RUNX1, NAMPT, SPAG9, ETS1, TMEM165, KMT2E, KTN1, WNT5A, HIF1A, SETD5, FRMD6, LAMC1, ATP2B1, EGFR,
STAT3, LTBP1, PKM, LRRFIP1, GPHN, MAP4K5, RPS2, EMP1, SLC2A3, ZEB2, UBA6, MCL1, MT2A, LOX, PRRC2C, CLIP2, ZFC3H1, MMP12, GAPDH, SPRED1, AKAP13, TLN1, COL6A1, UACA, SNX9,
NKTR, IGFBP7, RPL3, BRD2, PTPN12, DSPP, RPS8, POTEF, RASA2, HSPA8, PLAUR, PRDM1, AKT3, PPFIBP1, MED13L, ANKRD28, FOSL1, TMF1, CD59, EIF3A, SMC5, TOP1, MEIS1, RABGEF1, IL6ST

Decreased expression (100):
HSPA5, PRKG1, MMP1, VIM, AHNAK, GREM1, PAPPA, CDH13, COL6A2, SLC8A1, OXR1, HDLBP, NALF1, GLIS3, NPTX1, ADAMTS6, VCL, INTS6, SOD2, AEBP2, TTC23L, HSP90B1, ADAMTS12, SPDYA, SEMA5A,
NCKAP5, LPP, TMSB10, EBF1, DGKI, CEMIP, IER3, TM4SF1, KCNMA1, H1-0, HIPK2, HMGA2, EFCAB13, COL5A1, SLC16A3, ASAP1, FRMPD4, RPLP1, CAVIN1, FTL, SAMD3, TMEM263, IGFBP4, IPO9, GNB1,
FUS, SLC38A2, CANX, GNAS, WSB1, ATG7, NREP, IARS1, RPL35A, DNER, SLC6A6, RND3, ATXN1, KDM4B, PDE4D, ADAM32, REV3L, DDX5, LMNA, CALU, DDR2, SLCO1C1, SORBS2, CUX1, SASH1,
PEAK1, MBNL1, ZSWIM6, ITGA3, COL4A1, NABP1, LCORL, MDM2, ARF1, EXOC4, FARP1, MMP14, PRR16, CCDC138, DOCK5, CCDC102B, ARHGAP35, PDE7B, CHD9, TPM1, IMMP2L, IGF1R, SLC25A36, MARCKS, ROBO2

Gene list: L-Thyroxine (sodium salt pentahydrate)_hTERT-HPNE
L-Thyroxine (sodium salt pentahydrate) perturbation in hTERT-HPNE cell line (Tahoe Therapeutics)
